# SLC37A2

Organism: Homo sapiens
Source: Harmonizome dataset LINCS L1000 CMAP CRISPR Knockout Consensus Signatures
Set type: gene perturbation
Association: gene-gene associations by differential expression of gene A following perturbation of gene B
Measurement: gene expression by L1000 assay

Increased expression (250):
HBB, HOPX, TFPI, LYZ, DNAJA3, CA2, SELL, LGALS13, TCIM, SORD, ARID4A, EIF5A, C7, PRDX2, CFI, CD40, MDFIC, SRGN, CASP2, CRK, CXCL14, CSTA, TNFSF10, CD53, KLRB1,
ITK, STK17A, STOM, LXN, SUB1, MT1E, PLPBP, RBM3, MT1H, F2R, LMO2, SLC35A5, RPS4Y1, RNASE6, LSM5, GPR171, KDM5D, OGFOD1, FZD6, DCPH1, GATM, GIMAP4, SPARC, MT1F, ERLIN2,
ASH2L, CPVL, FGFR1, NME4, ADGRG2, PRKACB, LPAR6, TPM4, ASAP1, EIF1AY, OLFM1, CRIP1, HS2ST1, ADAT1, NRN1, TMT1A, PRKCQ, SLC4A1, C1orf54, CRIP2, MAGT1, P2RY14, TSPAN13, BST2, DCXR,
CD99, ASF1A, HBD, COMMD10, CPOX, TBC1D9, AQP3, IL2RG, TMEM100, TNC, CLEC4A, MPO, SLC15A2, NR2F2, LST1, HSD11B1, HNRNPL, CLEC7A, ARHGEF12, LAMP3, CTSS, NPL, ARHGDIB, SERPINB9, LSM1,
NTS, CSRP3, LY86, MT1HL1, CD300A, ALCAM, HHEX, CYTIP, ZNF652, LAPTM5, CEACAM5, CD2, SLC25A37, ANOS1, PTPRN2, IL7R, IL6ST, IFI16, LY75, ABCA8, LCP1, CCR7, DHRS9, GLTP, ATG5,
GTPBP8, TCN1, TMEM204, ZNF200, CD48, GNE, DDHD2, SKAP2, GCA, ACP5, DCAF10, AK4, SIAH2, CCL14, GCK, GYPC, NDUFS4, GANAB, SSR3, MT1X, SKIC8, LMNB1, GUSBP3, RAD23B, SRP72,
AHSP, RHOH, ZBTB20, EIF4EBP1, CHRDL1, EAPP, UQCRC2, NID1, ABHD10, BCL2A1, ABHD18, VWA5A, NPM3, GEMIN2, TRIM22, HERC5, CD69, PTPRZ1, NDNF, POLE2, TPBG, SNAP23, LTB, NQO2, SLC39A8,
PDIA3, DMD, MAGEA3, SDHD, PAK1, MTUS1, FABP4, SLC22A4, DDX11, HLA-DOB, BANK1, PPID, FCER1A, IFI44L, HS3ST1, BEX3, AKAP7, COPS4, CD93, DMAC2L, POLE3, HCLS1, PSAT1, NUCKS1, MNDA,
HPGD, DCK, LY96, ALDH1A2, RPA3, SELENOP, SET, NLRP2, ASF1B, GALNT6, EPAS1, SPCS3, PLEK, MT2A, SLA, DEFB1, PRR5L, NFIB, NPY1R, TAL1, RAPSN, HADHA, CASP8, GPR65, FYB1,
PRKD3, AMFR, CLDND1, RASSF2, DLD, TYROBP, APOC1, ALDH5A1, MMP12, CD52, PPA2, RHOA, CNOT8, TACC1, BIRC5, SPINK5, EIF2S1, KIF14, LTF, CDCA4, SLC7A11, MUC5B, ATG3, LRIF1, IMPA2

Decreased expression (250):
GAPDH KRT14 MAP7 POLG2 PEG10 DSP STC2 FTH1 IPO13 MRPS16 PERP LGALS4 VNN1 AMDHD2 TIMM22 BIK IER5 H1-2 COMP ODC1 CLIC3 STK26 TFPI2 AMIGO2 PLAAT3
SLC38A1 GADD45A DDAH1 COQ8A PDE4DIP STC1 SFN KRT5 SEMA3C EFHD1 VTCN1 NDRG1 RTN2 ZNF395 SERPINB2 OSR2 RAP2A EPS8L2 DLK1 XIC NOTCH1 CTSZ TM4SF1 EIF6 KRT23
CNOT4 SERPINI1 TES MYH9 DCX SYNE3 HTRA1 AKR1C2 NOP53 FKBP11 PLEKHM1 MYOF CTBP2 PTK2B ACTA1 MINK1 MBL2 EFNB2 PLK2 AGAP1 GPR88 PLXNA1 C14orf132 ITGB4 AOC1
KLK5 FAM110B EPCAM AKAP9 TPM1 DGS2 ANGPTL4 MVP PFKM HSPA1A LYN PTP4A3 IGFBP6 RIPK4 GAS6 GALNT3 SPATS2L KRAS APOD ARHGAP22 EIF3L PFN2 TXNIP YBX3 ELN
CDH1 GRK2 MAPKBP1 AREG AGO3 C2 LMNA IGSF3 LAMB3 KRT16 PTN AK1 S100A10 PBX3 KDELR3 PRKCZ ZIC1 GBA1LP DPYSL2 TFF2 FBN2 ENC1 SCGB2A1 MFAP2 C2CD5
CKM ERBB4 JUNB FNDC3B SPINK1 SOX9 FIS1 SLC2A6 COL16A1 HLA-DQA1 CLCN7 ASS1 NVL PFKL MYB KLHL41 MAMLD1 DPP4 SLIT1 DNAJC2 INHBA KRT81 H2BC5 MICAL1 PDE10A
AMOTL2 TSPO PHLDA2 KIAA0930 SCPEP1 EFNA1 ATP2A2 LRRC15 SH3TC1 FTSJ3 SPOCK1 VIL1 AKR1C1 DLX5 DKFZP586I1420 KRT7 EIF4G3 YBX1 ADAMTS1 SFRP4 TPSAB1 CYP1B1 TTN CX3CR1 GSN
RABAC1 CTSV CDV3 IGF2R AKR1C3 HDLBP NACAD SPATA20 PWP2 FST SCN3A GNL2 CLDN4 LUC7L KRT19 NEAT1 ASAP2 SLC39A4 GLS USP7 CRISP3 NXN MYO6 TP53I3 SI
ERCC5 ANGPT2 EXT1 USP47 CAPN3 EIF3H HDAC9 WASL PRRC2C SNAI2 PDZRN3 LAMB1 TACC2 FAM50A AEBP1 FXR1 KRT6A TNFRSF21 DNAJA1 S100A4 SLC3A1 TULP4 PRSS3 ZC3H12A ZFP36L2
THBS3 KIF1C PLXNA2 RUNX1T1 ZNF423 INHBB TYMP TPP2 PPL JMJD6 FAM117A SLC39A14 VEGFA TNNT1 NBL1 ADAMTS2 ZBTB38 KPNA2 SMURF2 ID1 CD79B CLTB DNAJB2 BASP1 IQSEC1

Link: https://ncbi.nlm.nih.gov/gene/219855
